Organism: Homo sapiens
Source: Harmonizome dataset Tahoe Therapeutics Tahoe 100M Perturbation Atlas
Set type: drug perturbation
Association: gene-drug perturbation associations by differential expression of gene following drug perturbation
Measurement: gene expression by RNA-seq

Increased expression (100):
HSP90B1, NAMPT, ERRFI1, FAM13A, HILPDA, AKAP12, STC1, PDIA3, ARRDC3, SEC31A, CDH13, HYCC1, GPBP1, MTDH, HNRNPC, DSCAM, COPA, RAB1A, GFPT1, LRRFIP1, PLOD2, SPOCK1, EIF2AK3, SPTBN1, PPP2R2A,
ADM, ESYT2, PDIA4, YME1L1, NSD3, PTPN12, YTHDC1, HM13, UGCG, AFF3, HERPUD1, RND3, ZNF395, PTGES2, RINT1, SERINC3, LIMS1, VIRMA, CDKAL1, PNPLA8, GOLGA4, BRWD3, SH3GLB1, ANKIB1, OPTN,
P4HA1, ENO1, BNIP3, GMCL1, VDAC1, COG5, IGFBP3, TMEM87A, BTBD9, CHIC2, SEC13, TFG, HSPA9, DNAJC3, MLEC, ITGA5, PRKRIP1, INSIG2, HMGCS1, TP53BP1, ASXL1, CCNT2, BZW1, RLF, ARFGEF2,
RIPK2, SRP72, PHC3, GOLGB1, WDR43, PMM2, SEC24A, USP37, RTCB, MKNK2, MMP12, IRF2BP2, DDIT4, PPIL4, MYADM, CSMD2, IL1RAP, MXI1, TTC17, CRYZL1, COQ10B, ANTXR2, CBFA2T2, KDM6A, SMARCA5

Decreased expression (100):
- TMSB10 (thymosin beta 10)
- TGFBI (transforming growth factor beta induced)
- VIM (vimentin)
- GAPDH (glyceraldehyde-3-phosphate dehydrogenase)
- HLA-B (major histocompatibility complex, class I, B)
- COL1A2 (collagen type I alpha 2 chain)
- COL1A1 (collagen type I alpha 1 chain)
- SERPINE2 (serpin family E member 2)
- CALD1 (caldesmon 1)
- ANXA2 (annexin A2)
- COL6A1 (collagen type VI alpha 1 chain)
- PSD3 (pleckstrin and Sec7 domain containing 3)
- DCBLD2 (discoidin, CUB and LCCL domain containing 2)
- MYH9 (myosin heavy chain 9)
- CD44 (CD44 molecule (IN blood group))
- COL6A3 (collagen type VI alpha 3 chain)
- PKM (pyruvate kinase M1/2)
- EXT1 (exostosin glycosyltransferase 1)
- NAV1 (neuron navigator 1)
- GLIS3 (GLIS family zinc finger 3)
- PRSS23 (serine protease 23)
- DST (dystonin)
- TFPI (tissue factor pathway inhibitor)
- TRIO (trio Rho guanine nucleotide exchange factor)
- MARCHF6 (membrane associated ring-CH-type finger 6)
- UBE2H (ubiquitin conjugating enzyme E2 H)
- MED13L (mediator complex subunit 13L)
- KCNMA1 (potassium calcium-activated channel subfamily M alpha 1)
- HLA-C (major histocompatibility complex, class I, C)
- HNRNPA2B1 (heterogeneous nuclear ribonucleoprotein A2/B1)
- FRMD4A (FERM domain containing 4A)
- TPM4 (tropomyosin 4)
- VCL (vinculin)
- FTL (ferritin light chain)
- ATRX (ATRX chromatin remodeler)
- UBC (ubiquitin C)
- COL6A2 (collagen type VI alpha 2 chain)
- PGK1 (phosphoglycerate kinase 1)
- GNB1 (G protein subunit beta 1)
- PAN3 (poly(A) specific ribonuclease subunit PAN3)
- S100A9 (S100 calcium binding protein A9)
- MAPK8 (mitogen-activated protein kinase 8)
- ANKRD12 (ankyrin repeat domain 12)
- H3-3B (H3.3 histone B)
- STC2 (stanniocalcin 2)
- SEMA3A (semaphorin 3A)
- TENT5A (terminal nucleotidyltransferase 5A)
- TPT1 (tumor protein, translationally-controlled 1)
- TBCA (tubulin folding cofactor A)
- HIBADH (3-hydroxyisobutyrate dehydrogenase)
- S100A6 (S100 calcium binding protein A6)
- KMT2C (lysine methyltransferase 2C)
- TAX1BP1 (Tax1 binding protein 1)
- FAT1 (FAT atypical cadherin 1)
- ARID4B (AT-rich interaction domain 4B)
- LGALS1 (galectin 1)
- P4HA2 (prolyl 4-hydroxylase subunit alpha 2)
- YWHAQ (tyrosine 3-monooxygenase/tryptophan 5-monooxygenase activation protein theta)
- PRELID2 (PRELI domain containing 2)
- FN1 (fibronectin 1)
- POLR2A (RNA polymerase II subunit A)
- RPL11 (ribosomal protein L11)
- TNPO1 (transportin 1)
- NIPBL (NIPBL cohesin loading factor)
- SEMA5A (semaphorin 5A)
- LAMC1 (laminin subunit gamma 1)
- SOD2 (superoxide dismutase 2)
- RBMS3 (RNA binding motif single stranded interacting protein 3)
- HPCAL1 (hippocalcin like 1)
- ANKRD11 (ankyrin repeat domain 11)
- YWHAZ (tyrosine 3-monooxygenase/tryptophan 5-monooxygenase activation protein zeta)
- HIF1A (hypoxia inducible factor 1 subunit alpha)
- ZFC3H1 (zinc finger C3H1-type containing)
- CLIP2 (CAP-Gly domain containing linker protein 2)
- CSNK1A1 (casein kinase 1 alpha 1)
- RALY (RALY heterogeneous nuclear ribonucleoprotein)
- COL7A1 (collagen type VII alpha 1 chain)
- EPAS1 (endothelial PAS domain protein 1)
- PRKCA (protein kinase C alpha)
- RPS24 (ribosomal protein S24)
- RASAL2 (RAS protein activator like 2)
- RPS6 (ribosomal protein S6)
- ARHGEF12 (Rho guanine nucleotide exchange factor 12)
- ZBTB20 (zinc finger and BTB domain containing 20)
- ERBIN (erbb2 interacting protein)
- ROBO1 (roundabout guidance receptor 1)
- TRIP12 (thyroid hormone receptor interactor 12)
- SLC8A1 (solute carrier family 8 member A1)
- EGR1 (early growth response 1)
- IMMP2L (inner mitochondrial membrane peptidase subunit 2)
- ACTN4 (actinin alpha 4)
- TPM1 (tropomyosin 1)
- LCOR (ligand dependent nuclear receptor corepressor)
- ITGB1 (integrin subunit beta 1)
- SLC16A1 (solute carrier family 16 member 1)
- COL5A1 (collagen type V alpha 1 chain)
- SDC4 (syndecan 4)
- NRP1 (neuropilin 1)
- MT1X (metallothionein 1X)
- SOCS5 (suppressor of cytokine signaling 5)

Gene list: Triclosan_SW 1088
Triclosan perturbation in SW 1088 cell line (Tahoe Therapeutics)
